# MGS1178 Murine adult heart Hmgn5 overexpression v WT GSE63530

Organism: Mus musculus
Source: Enrichr library SysMyo Muscle Gene Sets
Set type: genes differentially expressed in disease samples or models against controls
Resource: http://sys-myo.rhcloud.com/

Down-regulated or lower (97):
- Ttll1 (tubulin tyrosine ligase-like 1)
- Tspan13 (tetraspanin 13)
- Mlxipl (MLX interacting protein-like)
- Pfkfb1 (6-phosphofructo-2-kinase/fructose-2,6-biphosphatase 1)
- Drc8 (dynein regulatory complex subunit 8)
- Smco1 (single-pass membrane protein with coiled-coil domains 1)
- Hrc (histidine rich calcium binding protein)
- Lypd2 (Ly6/Plaur domain containing 2)
- Lamb3 (laminin, beta 3)
- Kcnip2 (Kv channel-interacting protein 2)
- Sord (sorbitol dehydrogenase)
- Asb15 (ankyrin repeat and SOCS box-containing 15)
- Atp1a2 (ATPase, Na+/K+ transporting, alpha 2 polypeptide)
- Nckap5 (NCK-associated protein 5)
- Pkd2l2 (polycystic kidney disease 2-like 2)
- Ces1d (carboxylesterase 1D)
- Mtr (5-methyltetrahydrofolate-homocysteine methyltransferase)
- Fndc5 (fibronectin type III domain containing 5)
- Acaa2 (acetyl-CoA acyltransferase 2)
- Dglucy (D-glutamate cyclase)
- Tmem35a (transmembrane protein 35A)
- Abcc9 (ATP-binding cassette, sub-family C member 9)
- Ppil1 (peptidylprolyl isomerase (cyclophilin)-like 1)
- Retsat (retinol saturase (all trans retinol 13,14 reductase))
- A530016L24Rik (RIKEN cDNA A530016L24 gene)
- Scube2 (signal peptide, CUB domain, EGF-like 2)
- Pcp4 (Purkinje cell protein 4)
- Mmut (methylmalonyl-Coenzyme A mutase)
- Cep128 (centrosomal protein 128)
- Cpt2 (carnitine palmitoyltransferase 2)
- Lgr6 (leucine-rich repeat-containing G protein-coupled receptor 6)
- Adamts7 (ADAM metallopeptidase with thrombospondin type 1 motif 7)
- Ano10 (anoctamin 10)
- Gm43672
- Efnb3 (ephrin B3)
- Bmper (BMP-binding endothelial regulator)
- Slc2a12 (solute carrier family 2 (facilitated glucose transporter), member 12)
- Rap1gap2 (RAP1 GTPase activating protein 2)
- Sdha (succinate dehydrogenase complex, subunit A, flavoprotein (Fp))
- Plxnb1 (plexin B1)
- Phkg1 (phosphorylase kinase gamma 1)
- Lingo3 (leucine rich repeat and Ig domain containing 3)
- L2hgdh (L-2-hydroxyglutarate dehydrogenase)
- Emilin2 (elastin microfibril interfacer 2)
- Sybu (syntabulin (syntaxin-interacting))
- Mrgprh (MAS-related GPR, member H)
- Slc26a6 (solute carrier family 26, member 6)
- Slc22a3 (solute carrier family 22 (organic cation transporter), member 3)
- Plbd1 (phospholipase B domain containing 1)
- Gstk1 (glutathione S-transferase kappa 1)
- Nqo2 (N-ribosyldihydronicotinamide quinone reductase 2)
- Scn4b (sodium channel, type IV, beta)
- Eci1 (enoyl-Coenzyme A delta isomerase 1)
- Fbp2 (fructose bisphosphatase 2)
- Tcea3 (transcription elongation factor A (SII), 3)
- Aqp7 (aquaporin 7)
- Ky (kyphoscoliosis peptidase)
- Ctf1 (cardiotrophin 1)
- Penk (preproenkephalin)
- Aldh1l2 (aldehyde dehydrogenase 1 family, member L2)
- Alad (aminolevulinate, delta-, dehydratase)
- Acat1 (acetyl-Coenzyme A acetyltransferase 1)
- Maob (monoamine oxidase B)
- Asb14 (ankyrin repeat and SOCS box-containing 14)
- Tmem186 (transmembrane protein 186)
- Fitm1 (fat storage-inducing transmembrane protein 1)
- Klhl23 (kelch-like 23)
- Dnajc28 (DnaJ heat shock protein family (Hsp40) member C28)
- Rpl3l (ribosomal protein L3-like)
- Mme (membrane metallo endopeptidase)
- Stard10 (StAR related lipid transfer domain containing 10)
- Tbc1d10c (TBC1 domain family, member 10c)
- Gpr22 (G protein-coupled receptor 22)
- Egflam (EGF-like, fibronectin type III and laminin G domains)
- Trpc3 (transient receptor potential cation channel, subfamily C, member 3)
- Pdp2 (pyruvate dehydrogenase phosphatase catalytic subunit 2)
- Rxrg (retinoid X receptor gamma)
- Mccc1 (methylcrotonoyl-Coenzyme A carboxylase 1 (alpha))
- Kcnj3 (potassium inwardly-rectifying channel, subfamily J, member 3)
- Ech1 (enoyl coenzyme A hydratase 1, peroxisomal)
- Art5 (ADP-ribosyltransferase 5)
- Enpp2 (ectonucleotide pyrophosphatase/phosphodiesterase 2)
- Kcnv2 (potassium channel, subfamily V, member 2)
- Slc36a2 (solute carrier family 36 (proton/amino acid symporter), member 2)
- Rbfox1 (RNA binding protein, fox-1 homolog (C. elegans) 1)
- Hadh (hydroxyacyl-Coenzyme A dehydrogenase)
- Gzmm (granzyme M (lymphocyte met-ase 1))
- Impa2 (inositol monophosphatase 2)
- Gpt2 (glutamic pyruvate transaminase (alanine aminotransferase) 2)
- Kcnd2 (potassium voltage-gated channel, Shal-related family, member 2)
- Ndufs1 (NADH:ubiquinone oxidoreductase core subunit S1)
- Asb10 (ankyrin repeat and SOCS box-containing 10)
- Fkbp4 (FK506 binding protein 4)
- H2bc21 (H2B clustered histone 21)
- A430046D13Rik (Riken cDNA A430046D13 gene)
- Nr3c2 (nuclear receptor subfamily 3, group C, member 2)
- Adhfe1 (alcohol dehydrogenase, iron containing, 1)

Study: GSE63530
